# Doxorubicin-3 mg/kg in Saline-Rat-Heart-3d

Organism: Rattus norvegicus
Source: Enrichr library DrugMatrix
Set type: genes differentially expressed in rat or human cells and tissues after a compound
Resource: https://ntp.niehs.nih.gov/drugmatrix/

Up-regulated or higher (358):
Abi3bp, Acaa2, Acad8, Acot13, Acox1, Actn2, Actr10, Acyp1, Adh1c, Auh, Aif1, Ak3, Akr1b1, Aldh6a1, Alpk3, Amhr2, Anxa1, Aoc3, Ap1s2, Araf, Arhgap44, Asic3, Atic, Atp5mc1, Atp5mc2,
Atp5mc3, Atp5mf, Atp5pb, Atp5po, Atp6v1f, Babam2, Bach1, Baiap2, Bcl2l13, Bex3, Bfar, Bpnt1, Bzw1, C17h6orf62-ps1, C19h1orf198, C1qb, C1qbp, Ca14, Cabcoco1, Cabs1, Calm2, Casq1, Cav1, Cav3, Cbx6,
Ccdc136, Ccdc141, Ccdc80, Ccdc92, Ccn2, Ccn3, Ccng1, Cd36, Cd63, Cdh13, Cdv3l1, Chpt1, Chrne, Ciao2b, Cidea, Ckm, Cnn1, Coa5, Col4a1, Col4a5, Col6a1, Comp, Copa, Coq3, Cox5a,
Cox6a2, Cox7b, Cpd, Cpt1b, Cpt2, Crat, Cryab, Cs, Csrp1, Csrp3, Cstb, Cxcl11, Cycs, Dbil5, Dcn, Ddc, Ddx24, Ddx6, Dgat2, Dkk3, Dlat, Dnajb3, Dsp, Dstn, Dusp3,
Dynll2, Dzip1, Echs1, Eci3, Ehd4, Eif2s2, Eln, Enc1, Ephx1, Ephx2, Esd, Etfb, Fabp4, Fam107a, Fam111a, Fam76a, Fblim1, Fbln5, Fgl2, Fh, Fhl1, Flna, Fth1, Fyco1, Fyttd1,
Gabarap, Gadd45a, Gclm, Gda, Get4, Gfm1, Ggnbp1, Glod5, Glul, Gpcpd1, Gpihbp1, Grpel1, Gsta3, Gstm5, Gstp1, Gyg1, Hadhb, Herpud1, Hfe, Hibadh, Hip1, Hipk2, Hmgn3, Hnrnpa1, Hsbp1,
Hsd17b10, Hspa2, Hspa4, Hspb7, Hspb8, Hspe1, Hypk, Ibsp, Idh3g, Ifngr1, Inpp5j, Itga8, Itgb1, Itm2c, Itpa, Ivns1abp, Jade1, Kank1, Klf9, Klhl41, Lamb2, Lamp2, Ldb3, Ldha, Ldhb,
Lmcd1, Lmod2, LOC100125365, LOC302085, Lrpprc, Lrrc46, Ltap1, Lum, Lyar, Lypla2, Lyve1, Mavs, Mccc1, Mdh1, Mdh2, Med25, Mef2a, Mgmt, Mgp, Mmp2, Mrpl18, Mrpl9, Mrps23, Mtus1, Mybpc3,
Myh11, Myl3, Mylk3, Mypn, Ndfip1, Ndufa3, Ndufb5, Ndufb7, Ndufs6, Ndufv2, Nedd4, Nedd8, Nek7, Nisch, Nnt, Nploc4, Npm1, Obscn, Odf2, P4hb, Pck1, Pcolce, Pde4dip, Pdia3, Pdk2,
Pdlim1, Pdlim3, Penk, Pfdn5, Pfkm, Pgk1, Pgm1, Pgp, Phlda3, Phospho1, Pik3ip1, Pkig, Pklr, Pln, Popdc2, Postn, Ppfibp1, Ppif, Ppp1cc, Ppp2r1b, Prdx2, Prkar1a, Psma5, Psma6, Psmb3,
Psmb7, Psmc1, Psmd11, Psme1, Psme4, Ptgr1, Pts, Qki, Rack1, Rad23b, Ran, Rapgef5, Rbis, Reep6, Resf1, Retsat, RGD1561181, RGD1565157, Rmi1, Rnf10, Rnf139, Rpl10a, Rpl12, Rpl23, Rpl29,
Rpl32, Rpl6, Rps10, Rps15, Rps17, Rps19, Rps3a, Rps6, Rpsa, S100a4, Samd13, Sat2, Sccpdh, Scn1b, Sdcbp, Sec31a, Selenbp1, Selenof, Selenoh, Selenop, Selenow, Serping1, Sert1, Sesn1, Slain2,
Slc16a1, Slc25a3, Slc25a30, Slc4a1ap, Sln, Smad5, Smcp, Snrpel1, Snx33, Sod1, Sod2, Son, Sorbs1, Spata6, Spink8, Spp1, Sptbn1, Srrm2, Stat3, Suclg1, Sulf2, Sult1a1, Swi5, Tagln, Tceal9,
Tcf4, Tchp, Tekt1, Tfam, Timm23, Timp2, Timp4, Tmed2, Tmem65, Tmem82, Tmod1, Tnfsf12, Tnni3k, Tob2, Tpm1, Tpm2, Tpt1, Trappc6a, Tsc22d1, Txn1, Txndc12, Ucp1, Ugp2, Uqcrc2, Use1,
Usp14, Usp2, Vegfb, Vim, Vps25, Wbp2, Wdr13, Ybx1

Down-regulated or lower (242):
Abra, Acadl, Acadvl, Acat1, Acta1, Adamts1, Adora3, Afg3l2, Agl, Agrn, Akt1, Alas1, Alas2, Ankmy2, Arhgap21, Arid2, Atf3, Atp1b1, Atp5f1a, Atp5f1c, Atp5f1d, Babam1, Bag3, Bcas2, Bmal1,
Bpgm, Btbd1, Btg2, Bzw2, C13h1orf115, C1h19orf81, C20h6orf136, C7h8orf82, Calm3, Casq2, Cavin1, Cavin2, Ccl6, Cd74, Cdc42, Chchd3, Churc1, Cisd1, Cisd3, Clpp, Clu, Col5a3, Col6a3, Cops9, Coq10a,
Coq7, Cox14, Cox18, Cox19, Cox7a2l, Cox8b, Ctla2a, Ddi2, Dennd5a, Depp1, Dhrs7c, Dlc1, Dmac1, Doc2g, Dpp7, Dync1i2, Dync1li2, Efnb3, Egln1, Eif5, Emc10, Fhl2, Fos, G0s2, Gatad1,
Gnb1, Gpc1, Gpx3, Guk1, Hadh, Hbs1l, Hcfc1r1, Hddc3, Hhatl, Hmga2, Hopx, Hprt1, Hrc, Hspa5, Hspa8, Hspb6, Htra3, Icam2, Id3, Ier2, Igfbp5, Immt, Inpp5a, Irf7, Itga7,
Itgb1bp2, Jun, Kcnk3, Kgd4, Klc1, Klf4, Kmt2b, Lamtor2, Laptm4b, Lman1, LOC120101643, LOC685548, LOC690109, Macrod1, Mfn2, Micos10, Miga2, Mlip, Mmp15, Mpc1, Mrfap1, Mrpl16, Mrpl28, Mrpl41, Mrps14,
Mrps16, Mrps25, Mrps35, Mrps9, Myadm, Nap1l4, Ndufa10l1, Ndufa5, Ndufaf8, Ndufb11, Ndufb8, Ndufs7, Nexn, Nfib, Nptxr, Nrep, Ntmt1, Pabir1, Pacsin2, Park7, Pcbp1, Pecr, Pgam1, Phldb1, Pkdcc,
Pla2g5, Plat, Plk2, Pmpca, Pmvk, Pnrc1, Ppp1ca, Ppp1r14c, Ppp1r3c, Ppp1r9b, Ppp2cb, Prph, Psmd3, Psmd4, Ptp4a3, Puf60, Pxmp2, Rab5if, Rbpms2, Rd3l, Rgs2, Rhot1, Rnpep, Rpl21, Rps11,
Rrad, Rsad2, RT1-Da, Rtl8a, Rtn2, Rxrg, S100a16, Samm50, Scp2, Sdhb, Sh3bgr, Sirt5, Slc25a36, Slc25a4, Slc2a4, Slc35f5, Slc38a2, Smap2, Snw1, St3gal6, Dst, Sumo3, Tacr1, Tagln2, Tcea3,
Tcp1, Tfrc, Tigar, Timm10, Timm21, Tle5, Tmcc2, Tmem11, Tmem134, Tmem14c, Tmem256, Tmem38a, Tmod3, Tmpo, Tnni3, Tns1, Tomm22, Tppp3, Trim72, Tsen34, Tspan3, Tubb4b, Txnip, Ube2b, Ube2g2,
Ube2r2, Ubl3, Ucp2, Uhrf2, Uqcc2, Vdac2, Vegfa, Wdr1, Wdr83os, Xirp1, Ybx3, Ypel3, Ywhah, Zeb1, Zfand6, Zfp36, Zfp36l1
